Gene set: P2RY11
Species: Homo sapiens
Database: Harmonizome dataset LINCS L1000 CMAP CRISPR Knockout Consensus Signatures
Description: purinergic receptor P2Y, G-protein coupled, 11. The product of this gene belongs to the family of G-protein coupled receptors. This family has several receptor subtypes with different pharmacological selectivity, which overlaps in some cases, for various adenosine and uridine nucleotides. This receptor is coupled to the stimulation of the phosphoinositide and adenylyl cyclase pathways and behaves as a selective purinoceptor. Naturally occuring read-through transcripts, resulting from intergenic splicing between this gene and an immediately upstream gene (PPAN, encoding peter pan homolog), have been found. The PPAN-P2RY11 read-through mRNA is ubiquitously expressed and encodes a fusion protein that shares identity with each individual gene product. [provided by RefSeq, Jul 2008] (NCBI Entrez Gene Database, 5032)
Link: https://ncbi.nlm.nih.gov/gene/5032
Set type: gene perturbation
Association: gene-gene associations by differential expression of gene A following perturbation of gene B
Measurement: gene expression by L1000 assay

Increased expression (250):
GAPDH, TM9SF3, ZDHHC6, DLK1, SYNM, DKK1, ARID4A, MATN2, PEG3, PDCD4, CLU, VWF, AZGP1, GREB1, NOTCH2NLA, SERPINA1, MTUS1, GALNT6, MGP, ACSL5, COL4A5, SORL1, TMC5, SLC43A3, PDLIM5,
MB, MYBPC1, NLGN4X, ALDH1A3, C7, REEP1, HAL, WNT5A, SHTN1, TRPS1, CADM1, MYOF, LGALS3BP, ID1, ETS2, MX1, HELLS, PTPRE, CD93, LMO2, GAA, IMPDH2, NAV2, OXTR, ANO10,
CTNND1, NES, DHRS2, INPP5A, BST2, TNNC1, COQ8A, TIMP1, CPS1, TNFRSF10B, PBX3, FNBP1, MPDZ, CES1, EMP2, EXPH5, SLC7A11, CXCL12, LGALS13, WDFY3, FTO, IL1R1, SEC61A1, CYP2B6, ZNF516,
CX3CR1, SMC1A, SCG5, SLC2A10, MLPH, ARCN1, FYCO1, ISG15, ALCAM, PCGF2, MSX1, HS3ST1, WWTR1, RGS5, KLHL41, ENO3, LRIG1, BICD1, RETREG3, TUBA1A, GALNT10, AGR2, IGF1, ATP2A2, ABLIM1,
ADGRE1, DPYSL3, CSRP3, CDR2L, SLC26A2, USP13, ZCCHC14, MYL1, SEMA3C, TTN, MX2, NHLRC2, CHN2, APLP2, KMT2A, ZCCHC24, OBSL1, MAOB, ADO, CNTN1, IRF9, FXYD6, PIK3C2B, SFXN3, IFI44L,
MYL2, TIMM22, NAV3, C4BPA, TNKS, KMT5B, ELAPOR1, ANO1, DIXDC1, NUMA1, MYOZ2, SYNE2, KIF14, TACC2, DAP, MSANTD2, GAB2, MEIS1, CFH, IER2, CALHM2, DLG5, NOTCH2, PLAT, IFITM3,
EDRF1, RBM5, LONP2, ESR1, TNNT1, NFIB, FOXA1, DIRAS3, DST, IFIT1, NOD2, NQO1, ZSCAN31, FAM114A1, SCGB1A1, TOB2, HEY1, RASSF2, OGN, SEC24C, SMPX, MAST2, GPM6A, CKM, ZBTB18,
MET, NDP, MBD1, RTN2, DAG1, FOSB, KRT23, IRX5, EEF1D, WFS1, MTMR11, CUEDC2, PLIN3, BTG2, DNMBP, LPCAT1, FOXL2, BMPR1A, SRPRA, EGR2, NUCKS1, KRT18, HNRNPM, PITRM1, ARMCX2,
TMPRSS4, MAP3K4, MYOT, GSTM3, PER3, MRC2, CFI, JMJD1C, ECHS1, ATP9A, C3, MYBL2, LTBP2, EPHX1, SRSF6, IER5, TNNI1, CDC25B, MYL6B, AHNAK2, EI24, SMARCA1, PALMD, DNAJB1, HNRNPA2B1,
EPRS1, GTSE1, DICER1, KRT7, PLCE1, MT2A, HNRNPA3, PIP4K2B, ATP5MC2, VNN1, GOLGA8A, NSD2, KLF3-AS1, CEP55, SHOC2, ERLIN1, ATP1A1, FUS, ALB, RAB11FIP1, PLPP2, CSK, CHEK1, EPCAM, UQCRC1

Decreased expression (246):
DNMT3A, LTF, H1-2, S100P, TPSAB1, ADM, S100A9, S100A8, CASP10, GJA1, CEACAM6, SLC6A8, RPS4Y1, SYNGR3, CD38, AQP3, CHP1, ITGA6, BBOX1, CLIC4, SNX10, TMEM158, VCAM1, MAP7, H2BC5,
EIF1AY, HLA-DQA1, CST7, CTSK, CXCL10, HBD, IPO13, RBM34, GZMA, SERPINI1, KDM5D, H2AC6, NRN1, TRIB2, POU2AF1, CEACAM1, PTP4A1, HOPX, CXCL9, JCHAIN, PLBD1, CA2, DEFA4, SMAD7, CTSS,
KRT15, CRISP3, ACOT13, H2BC12, TENT5C, FAM162A, FXYD2, HILPDA, COXFA4L2, HBB, MAGEA3, PTK2B, BPI, QPCT, SNAI2, ANGPT1, CIAO3, MAL, H2BC9, CEACAM8, TNFRSF17, CXCL11, EDNRB, TATDN2, MAN1A1,
CNN3, MPC2, PCNA, DDX3Y, CCND2, SERPINE2, SELENOT, P2RX5, PLPP1, MMP9, AEBP1, GCH1, PARM1, APOBEC3G, GREM1, CKS1B, LOX, RIT1, PERP, ISG20, MZB1, DENND1B, TMEM126B, ASPA, IDO1,
SPRR1B, RASGRP1, FGFR3, GNLY, NDRG1, BAMBI, BIRC3, AMDHD2, ITM2C, LXN, PRKCB, THY1, TSPAN13, EGFL7, IGLL1, UCHL1, CD200, BHLHE41, CCNG2, MMP8, PHACTR1, KRT13, SUGCT, CXCL13, BTG3,
TPD52L1, FABP5, MMD, VPREB3, MALL, RORA, PI3, STOM, DEPTOR, HDGFL3, KRT14, TMEM47, AUH, CD177, GZMH, LPAR6, ATG3, INHBA, PIM2, KRT6A, HBQ1, GALC, ALOX5, PPP1R16B, VSNL1,
CCNB1IP1, NELL2, WTAP, FKBP11, PPARG, ATP6V1G1, KCNJ16, SPTBN1, CD19, CDH16, CD9, SLC2A3, ACP5, SLC3A1, CENPU, CTSE, S100A12, PDCD10, CCL13, RNF128, PDK1, DDIT3, IL2RG, HPGDS, SCPEP1,
SMYD3, RALYL, PTPRO, HK2, KRAS, TDP2, PRF1, SPRR1A, VAMP1, CD69, ARL6IP5, CSTA, OLFM4, SLC17A3, SLC16A1, TPST2, SOD2, COL6A2, NPL, NMB, ATP6V1C1, CHEK2, RWDD1, GADD45A, GAS6,
DDA1, RRAGC, ECM1, HLA-DMB, NFKBIE, LEF1, ENO2, GLOD4, EAF2, NRCAM, CLEC2B, RND3, UPP1, TFPI2, CTSW, CRYL1, KLRB1, SATB2, C1GALT1, ATP1B3, GDF3, ENC1, GUCY1A1, TERF1, DUSP5,
RHOB, SLC25A46, CPA3, CD8A, NMD3, TPD52, NRIP3, PCK1, RNF19B, RIDA, LIMD2, NDN, DIPK1A, TRH, YWHAH, SSX1, ETHE1, PELO, ANGPTL4, CTSZ, TWF1
